AZD2858_NCI-H2122
Homo sapiens, Harmonizome dataset Tahoe Therapeutics Tahoe 100M Perturbation Atlas

AZD2858 perturbation in NCI-H2122 cell line (Tahoe Therapeutics)

Set type: drug perturbation
Association: gene-drug perturbation associations by differential expression of gene following drug perturbation
Measurement: gene expression by RNA-seq

Increased expression (100):
- HSP90B1 (heat shock protein 90 beta family member 1)
- HSP90AA1 (heat shock protein 90 alpha family class A member 1)
- KRT17 (keratin 17)
- TMSB10 (thymosin beta 10)
- DSCAM (DS cell adhesion molecule)
- PKM (pyruvate kinase M1/2)
- RPS12 (ribosomal protein S12)
- NR3C1 (nuclear receptor subfamily 3 group C member 1)
- CRIM1 (cysteine rich transmembrane BMP regulator 1)
- BZW1 (basic leucine zipper and W2 domains 1)
- CDH13 (cadherin 13)
- KYNU (kynureninase)
- HNRNPA2B1 (heterogeneous nuclear ribonucleoprotein A2/B1)
- HSP90AB1 (heat shock protein 90 alpha family class B member 1)
- EIF3A (eukaryotic translation initiation factor 3 subunit A)
- TOP1 (DNA topoisomerase I)
- CD36 (CD36 molecule (CD36 blood group))
- RPL35A (ribosomal protein L35a)
- MAST4 (microtubule associated serine/threonine kinase family member 4)
- ZSWIM6 (zinc finger SWIM-type containing 6)
- NAMPT (nicotinamide phosphoribosyltransferase)
- LRBA (LPS responsive beige-like anchor protein)
- PLEC (plectin)
- PDE10A (phosphodiesterase 10A)
- GALNT2 (polypeptide N-acetylgalactosaminyltransferase 2)
- PDE4D (phosphodiesterase 4D)
- DDIT4 (DNA damage inducible transcript 4)
- MAP4K4 (mitogen-activated protein kinase kinase kinase kinase 4)
- LOC112694756 (uncharaterized LOC112694756)
- HSPA5 (heat shock protein family A (Hsp70) member 5)
- ENO1 (enolase 1)
- DYRK1A (dual specificity tyrosine phosphorylation regulated kinase 1A)
- ITGA2 (integrin subunit alpha 2)
- KDM6A (lysine demethylase 6A)
- MCL1 (MCL1 apoptosis regulator, BCL2 family member)
- SLK (STE20 like kinase)
- DNAJC1 (DnaJ heat shock protein family (Hsp40) member C1)
- PTPRM (protein tyrosine phosphatase receptor type M)
- IARS1 (isoleucyl-tRNA synthetase 1)
- FER (FER tyrosine kinase)
- PLK2 (polo like kinase 2)
- ELL2 (elongation factor for RNA polymerase II 2)
- SMOC1 (SPARC related modular calcium binding 1)
- IGF1R (insulin like growth factor 1 receptor)
- SSH2 (slingshot protein phosphatase 2)
- LIMCH1 (LIM and calponin homology domains 1)
- HM13 (histocompatibility minor 13)
- NPM1 (nucleophosmin 1)
- HSPH1 (heat shock protein family H (Hsp110) member 1)
- PM20D1 (peptidase M20 domain containing 1)
- TSC22D2 (TSC22 domain family member 2)
- ARIH1 (ariadne RBR E3 ubiquitin protein ligase 1)
- HNRNPD (heterogeneous nuclear ribonucleoprotein D)
- SLC2A3 (solute carrier family 2 member 3)
- KRT18 (keratin 18)
- PUM1 (pumilio RNA binding family member 1)
- PRRC2C (proline rich coiled-coil 2C)
- DDX3X (DEAD-box helicase 3 X-linked)
- AKAP9 (A-kinase anchoring protein 9)
- MAP4K5 (mitogen-activated protein kinase kinase kinase kinase 5)
- TEAD1 (TEA domain transcription factor 1)
- RPS6 (ribosomal protein S6)
- RAPGEF2 (Rap guanine nucleotide exchange factor 2)
- EIF3E (eukaryotic translation initiation factor 3 subunit E)
- FRYL (FRY like transcription coactivator)
- RACK1 (receptor for activated C kinase 1)
- ASH1L (ASH1 like histone lysine methyltransferase)
- MAFK (MAF bZIP transcription factor K)
- NPEPPS (aminopeptidase puromycin sensitive)
- RABGEF1 (RAB guanine nucleotide exchange factor 1)
- RSAD2 (radical S-adenosyl methionine domain containing 2)
- GNPDA1 (glucosamine-6-phosphate deaminase 1)
- ITSN2 (intersectin 2)
- ATP2C1 (ATPase secretory pathway Ca2+ transporting 1)
- SAFB2 (scaffold attachment factor B2)
- NAP1L1 (nucleosome assembly protein 1 like 1)
- TAF15 (TATA-box binding protein associated factor 15)
- TNFAIP3 (TNF alpha induced protein 3)
- LRP12 (LDL receptor related protein 12)
- RAPGEF6 (Rap guanine nucleotide exchange factor 6)
- MGAT5 (alpha-1,6-mannosylglycoprotein 6-beta-N-acetylglucosaminyltransferase)
- MBNL1 (muscleblind like splicing regulator 1)
- RPLP0 (ribosomal protein lateral stalk subunit P0)
- RSL24D1 (ribosomal L24 domain containing 1)
- IRS2 (insulin receptor substrate 2)
- PALM2AKAP2 (PALM2 and AKAP2 fusion)
- SBF2 (SET binding factor 2)
- STRBP (spermatid perinuclear RNA binding protein)
- STARD4 (StAR related lipid transfer domain containing 4)
- OSBPL8 (oxysterol binding protein like 8)
- RPL13A (ribosomal protein L13a)
- SOD2 (superoxide dismutase 2)
- PPP2R2C (protein phosphatase 2 regulatory subunit Bgamma)
- PCBP2 (poly(rC) binding protein 2)
- TBL1XR1 (TBL1X/Y related 1)
- YWHAB (tyrosine 3-monooxygenase/tryptophan 5-monooxygenase activation protein beta)
- PTTG1IP (PTTG1 interacting protein)
- HIVEP2 (HIVEP zinc finger 2)
- XRN1 (5'-3' exoribonuclease 1)
- TKT (transketolase)

Decreased expression (100):
- GRB10 (growth factor receptor bound protein 10)
- PITPNC1 (phosphatidylinositol transfer protein cytoplasmic 1)
- MMAB (metabolism of cobalamin associated B)
- ERO1A (endoplasmic reticulum oxidoreductase 1 alpha)
- CEMIP (cell migration inducing hyaluronidase 1)
- RIOK3 (RIO kinase 3)
- AKAP13 (A-kinase anchoring protein 13)
- GAPDH (glyceraldehyde-3-phosphate dehydrogenase)
- NDRG1 (N-myc downstream regulated 1)
- FN1 (fibronectin 1)
- RAB6A (RAB6A, member RAS oncogene family)
- YWHAZ (tyrosine 3-monooxygenase/tryptophan 5-monooxygenase activation protein zeta)
- RPL19 (ribosomal protein L19)
- WSB1 (WD repeat and SOCS box containing 1)
- DST (dystonin)
- ZMYND8 (zinc finger MYND-type containing 8)
- UBE2R2 (ubiquitin conjugating enzyme E2 R2)
- ELF3 (E74 like ETS transcription factor 3)
- ANXA2 (annexin A2)
- LRRFIP1 (LRR binding FLII interacting protein 1)
- SCD (stearoyl-CoA desaturase)
- LGALS3 (galectin 3)
- RBM25 (RNA binding motif protein 25)
- KLF5 (KLF transcription factor 5)
- CDYL (chromodomain Y like)
- ASAP1 (ArfGAP with SH3 domain, ankyrin repeat and PH domain 1)
- SLC38A2 (solute carrier family 38 member 2)
- TMEM165 (transmembrane protein 165)
- RBPJ (recombination signal binding protein for immunoglobulin kappa J region)
- ARHGAP21 (Rho GTPase activating protein 21)
- FNBP1L (formin binding protein 1 like)
- SMURF1 (SMAD specific E3 ubiquitin protein ligase 1)
- ZNF638 (zinc finger protein 638)
- NUP98 (nucleoporin 98 and 96 precursor)
- IGFBP3 (insulin like growth factor binding protein 3)
- ARHGAP32 (Rho GTPase activating protein 32)
- GPCPD1 (glycerophosphocholine phosphodiesterase 1)
- BIRC6 (baculoviral IAP repeat containing 6)
- ATOSA (atos homolog A)
- TMOD3 (tropomodulin 3)
- C6orf132 (chromosome 6 open reading frame 132)
- TAOK3 (TAO kinase 3)
- AGAP1 (ArfGAP with GTPase domain, ankyrin repeat and PH domain 1)
- FAM13A (family with sequence similarity 13 member A)
- ITGA5 (integrin subunit alpha 5)
- IGF2 (insulin like growth factor 2)
- FDPS (farnesyl diphosphate synthase)
- DENND1A (DENN domain containing 1A)
- TLK1 (tousled like kinase 1)
- DSG2 (desmoglein 2)
- EGR1 (early growth response 1)
- DLG1 (discs large MAGUK scaffold protein 1)
- TCF7L2 (transcription factor 7 like 2)
- POTEF (POTE ankyrin domain family member F)
- PPP2R2A (protein phosphatase 2 regulatory subunit Balpha)
- WASF2 (WASP family member 2)
- TRIO (trio Rho guanine nucleotide exchange factor)
- HMGCS1 (3-hydroxy-3-methylglutaryl-CoA synthase 1)
- RPS6KA3 (ribosomal protein S6 kinase A3)
- TNPO1 (transportin 1)
- MMP1 (matrix metallopeptidase 1)
- ANXA1 (annexin A1)
- RSF1 (remodeling and spacing factor 1)
- MBD5 (methyl-CpG binding domain protein 5)
- GCC2 (GRIP and coiled-coil domain containing 2)
- CMIP (c-Maf inducing protein)
- SERPINE2 (serpin family E member 2)
- PTGES2 (prostaglandin E synthase 2)
- FTL (ferritin light chain)
- ANKRD10 (ankyrin repeat domain 10)
- ANTXR2 (ANTXR cell adhesion molecule 2)
- KDM3A (lysine demethylase 3A)
- CD2AP (CD2 associated protein)
- RALA (RAS like proto-oncogene A)
- PGK1 (phosphoglycerate kinase 1)
- HLA-B (major histocompatibility complex, class I, B)
- EPSTI1 (epithelial stromal interaction 1)
- FOXP1 (forkhead box P1)
- FMN1 (formin 1)
- MUC16 (mucin 16, cell surface associated)
- TMEM123 (transmembrane protein 123)
- BBX (BBX high mobility group box domain containing)
- GULP1 (GULP PTB domain containing engulfment adaptor 1)
- RSRC1 (arginine and serine rich coiled-coil 1)
- ANKRD12 (ankyrin repeat domain 12)
- SMG7 (SMG7 nonsense mediated mRNA decay factor)
- P4HA1 (prolyl 4-hydroxylase subunit alpha 1)
- HNRNPU (heterogeneous nuclear ribonucleoprotein U)
- SMYD3 (SET and MYND domain containing 3)
- MBOAT2 (membrane bound glycerophospholipid O-acyltransferase 2)
- SMG6 (SMG6 nonsense mediated mRNA decay factor)
- HMGA2 (high mobility group AT-hook 2)
- XPO1 (exportin 1)
- PIAS1 (protein inhibitor of activated STAT 1)
- RLF (RLF zinc finger)
- SQSTM1 (sequestosome 1)
- ADAMTS12 (ADAM metallopeptidase with thrombospondin type 1 motif 12)
- S100A9 (S100 calcium binding protein A9)
- ZNF644 (zinc finger protein 644)
- PRKCA (protein kinase C alpha)
